Set: BRD-K85402309_dovitinib_SKBR3_24_h_1.11_um
Species: Homo sapiens
Database: Harmonizome dataset LINCS L1000 CMAP Signatures of Differentially Expressed Genes for Small Molecules
Set type: small molecule perturbation
Association: gene-small molecule associations by differential expression of gene following small molecule perturbation
Measurement: gene expression by L1000 assay

Increased expression (53):
- 1060P11.3
- ABR (ABR activator of RhoGEF and GTPase)
- ALOX5 (arachidonate 5-lipoxygenase)
- ASNS (asparagine synthetase (glutamine-hydrolyzing))
- ATF4 (activating transcription factor 4)
- BASP1 (brain abundant membrane attached signal protein 1)
- CBS (cystathionine beta-synthase)
- CCL4 (C-C motif chemokine ligand 4)
- CEBPA (CCAAT enhancer binding protein alpha)
- CEMIP (cell migration inducing hyaluronidase 1)
- CPA3 (carboxypeptidase A3)
- CSTA (cystatin A)
- DDIT4 (DNA damage inducible transcript 4)
- DHRS2 (dehydrogenase/reductase 2)
- DSG3 (desmoglein 3)
- EHD3 (EH domain containing 3)
- EIF4EBP1 (eukaryotic translation initiation factor 4E binding protein 1)
- F3 (coagulation factor III, tissue factor)
- FAS (Fas cell surface death receptor)
- FBLN1 (fibulin 1)
- FGFR2 (fibroblast growth factor receptor 2)
- GJA1 (gap junction protein alpha 1)
- HCAR3 (hydroxycarboxylic acid receptor 3)
- HEPH (hephaestin)
- HOPX (HOP homeobox)
- ID2 (inhibitor of DNA binding 2)
- IL1RN (interleukin 1 receptor antagonist)
- KRT15 (keratin 15)
- KRT4 (keratin 4)
- LMO4 (LIM domain only 4)
- MYBPC1 (myosin binding protein C1)
- NRGN (neurogranin)
- PCK2 (phosphoenolpyruvate carboxykinase 2, mitochondrial)
- PHGDH (phosphoglycerate dehydrogenase)
- PSAT1 (phosphoserine aminotransferase 1)
- PTGDS (prostaglandin D2 synthase)
- PTGS2 (prostaglandin-endoperoxide synthase 2)
- RGS13 (regulator of G protein signaling 13)
- S100A14 (S100 calcium binding protein A14)
- SERPINA1 (serpin family A member 1)
- SFRP1 (secreted frizzled related protein 1)
- SFTPA2 (surfactant protein A2)
- SFTPB (surfactant protein B)
- SLC26A2 (solute carrier family 26 member 2)
- SLC7A1 (solute carrier family 7 member 1)
- SNAI2 (snail family transcriptional repressor 2)
- SPARC (secreted protein acidic and cysteine rich)
- SRGN (serglycin)
- STK24 (serine/threonine kinase 24)
- TF (transferrin)
- TM4SF1 (transmembrane 4 L six family member 1)
- WIF1 (Wnt inhibitory factor 1)
- XYLT1 (xylosyltransferase 1)

Decreased expression (33):
PECAM1 SOX4 AKAP12 WASHC4 MTUS1 RETREG1 DEGS1 SOCS2 FASTKD5 SATB1 CD93 PDE4B GNAI1 HSPA1A AEBP1 SCGB1D2 MYB COL15A1 KMO COMP NVL SCUBE2 CALML5 UCP2 ACKR3
SELENOW TOX3 TFAP2B SPRY1 KYNU TSPAN13 SLC19A2 CD46
